Organism: Homo sapiens
Source: Harmonizome dataset CM4AI KOLF21J CRISPRi Gene Perturbation Atlas
Set type: gene perturbation
Association: gene-gene perturbation associations by differential expression of gene A following perturbation of gene B
Measurement: gene expression by RNA-seq

Increased expression (187):
MS4A12, OR10A2, TNFSF14, CELA3A, OR1A1, MAGEA3, PRICKLE4, PLIN1, ANKRD22, SCN2B, ZNF208, SIGLECL1, USP26, MAP3K7CL, COX4I2, TSSK4, OR5H2, ACTL10, GJB4, DAPP1, R3HDML, KRTAP13-4, GALR2, RNF133, MRC1,
SPINK13, LONRF3, RGPD3, OR1L8, FHL5, ADAD2, PBOV1, GYPB, SSTR3, SCNN1G, SIGLEC1, SLC22A13, RAB41, FOXD2, XKR3, TREX2, RSPH4A, SPEM1, SPI1, VGLL1, TAS2R60, ROPN1L, C3AR1, GBP3, MAB21L4,
TRARG1, WDR97, MPIG6B, TRIM75, LINC02268, CIMIP2C, MS4A5, GDF9, OASL, GGT6, PCDHB10, VIT, PTGDR2, IL31RA, MEOX1, NR1I3, TMCO2, GOLGA7B, TPTE, APOBEC1, UTS2, FGFBP2, FGFBP1, LRRC71, GPR85,
LOC124905976, NLRP5, CXCR6, KIAA1210, GAL3ST2, EPGN, FBXO39, HP, KRT13, CEACAM16, IL12B, TEX12, CALML5, NTSR2, TBC1D21, HNF1A, SOWAHA, HHLA2, AQP6, GPR12, CTAGE1, CST7, CAMK2B, CALHM3, C20orf173,
TMEM207, TPSB2, CNTF, VWA3B, ACKR1, FAM135B, CARNS1, ITGAD, C7orf33, TGM7, PF4V1, ANXA8, NOBOX, RBBP8NL, KCNA4, FKBP1C, ANGPTL6, NPY2R, C22orf31, TTC36, TEX38, VTCN1, CTXN2, CHRNA2, MSLN,
PIP, APOL1, ZNF596, NNMT, LYZL4, CETP, GNAT2, SH3TC2, NCAN, BROX, C1orf167, GTF2F1, CYB5R2, SPDYE3, PPIG, TRMT10A, NIP7, FA2H, UBE3D, IPO7, NHLRC2, ZFC3H1, KATNIP, SLC14A1, MYCBP2,
KCTD10, MYO6, SLC52A2, CALB1, MARVELD3, COL17A1, MYEF2, CER1, RFX8, PHB1, PTGFR, VPREB3, APOBEC3H, TMEM86B, PHLDB3, CNNM1, WDR81, WNT5B, RNF150, CNPPD1, UXT, ZNF490, CABLES1, IL6ST, FBN1,
HSPE1, ARHGEF17, PDCL2, ARPP19, PARD6A, GPATCH1, SYNGR1, ROBO1, CITED2, CHID1, SMOC1, MRPL34

Decreased expression (117):
ZAN, SERPINE1, ACAA2, BRINP3, BLNK, MESP1, FCMR, GPR151, MYL10, ARMCX5-GPRASP2, PIWIL3, CXCL13, SH2D7, FZD1, MAEL, MMP3, CRYGB, NAT16, ASAH2, KCNE4, ST18, FNDC1, TMEM132D, FSHR, NMBR,
PTPRH, NPFFR1, SERPINA5, FAM151A, EIF4E1B, CELF3, PCDHB1, FOXI2, SLC22A1, TTPA, ALX1, ERBB3, CAMLG, APCDD1L, TENT5D, GBA1, TTN, IL1RAP, TRAPPC6A, RXRB, NOL10, CCDC127, GOLGA6L10, PMPCA, AP1G2,
MOSPD2, ASRGL1, MLIP, CAPS, AP1S3, RECQL4, LYPLA1, PSPH, NUP160, HSPB2, MC1R, IER5L, ACTA1, KCNK15, CCDC69, PXDN, NECAB1, CDK14, TNIK, NR1H2, CLNK, YTHDF1, EXPH5, ZDHHC1, EYA2,
RALA, CETN3, SLC35F3, SPTAN1, PIP4K2C, ATP5MGL, KCNJ10, ZNF365, NLRC3, PHF19, ZNF177, PSTPIP2, CPSF3, GOLPH3L, ZNF14, RBM44, SERPINE3, LMO4, ZNF266, KCNH5, CCDC192, ATXN7L1, RAD52, CARMIL2, ANKRD7,
CYP3A43, NISCH, ZNF43, DORIP1, VPS9D1, TTK, AAK1, DHX16, SEC22C, ZNF274, KIF7, PLCG2, CLRN1, EDC3, GPRC6A, PCDHB9, SPX

Set: SCARF2
scavenger receptor class F, member 2. The protein encoded by this gene is similar to SCARF1/SREC-I, a scavenger receptor protein that mediates the binding and degradation of acetylated low density lipoprotein (Ac-LDL). This protein has only little activity of internalizing modified low density lipoproteins (LDL), but it can interact with SCARF1 through its extracellular domain. The association of this protein with SCARF1 is suppressed by the presence of scavenger ligands. Alternatively spliced transcript variants encoding distinct isoforms have been reported. [provided by RefSeq, Jul 2008] (NCBI Entrez Gene Database, 91179)
